CRCGN016_MCF10A.WT.HP_24H:H02
Homo sapiens, Harmonizome dataset Carcinogenome Chemical Perturbation Carcinogenicity Signatures

1-[2,2-dichloro-1-(4-ethylphenyl)ethyl]-4-ethylbenzene 34.16 um perturbation at 24 h in MCF10A.WT.HP (Carcinogenome)

Set type: small molecule perturbation
Association: gene-small molecule perturbation associations by differential expression of gene following small molecule perturbation
Measurement: gene expression by L1000 assay

Increased expression (12):
GNAI1, ADO, MAMLD1, COMP, AGR2, EPHB2, DNAJB2, MTA2, CASP2, DNAJC24, DCUN1D4, SGCB

Decreased expression (12):
MSMO1, INSIG1, YME1L1, COG2, SNCA, BASP1, TUBB6, RNF167, FBXO21, TCEA2, ACAA1, HSD3B1
